Organism: Homo sapiens
Source: Enrichr library HDSigDB Human 2021
Set type: gene signatures collected for Huntington's disease research
Resource: https://www.hdinhd.org/

Genes (660):
ABCA3, ABCA7, ABCB1, ABCG1, ABHD8, ABLIM2, ACTRT3, ADAMTS4, ADAMTS6, ADAMTSL5, ADARB1, ADCY3, ADCY4, ADGRA2, ADGRL1, ADPRM, ADRB2, AHDC1, AMDHD1, AMOT, ANG, ANGPTL6, ANKDD1A, ANKMY2, ANKRD55,
ANO8, ANXA1, AP3M2, APBA2, APOLD1, ARAP3, ARG2, ARHGAP32, ARHGEF10, ARMCX2, ARMCX5-GPRASP2, ASAP3, ASPRV1, ATL1, ATP1B2, ATP23, ATP2B4, ATP6V1E2, ATP8B2, AVPI1, AXIN2, B4GALT4, BAIAP2L1, BCL9, BCORL1,
BEGAIN, BEX3, BMF, BRICD5, BSPRY, CACFD1, CACNA1F, CALY, CAMK2N1, CAMLG, CAMTA1, CAPN12, CAPN5, CAPRIN2, CARD10, CAVIN1, CBX7, CCDC112, CCDC14, CCNB1IP1, CD1D, CD5, CD96, CDC42EP4, CDC50B,
CDC7, CDCA7L, CDH23, CDK18, CDK2, CDKN1C, CDS1, CEP70, CEP95, CGN, CHD7, CHD9, CHST7, CIB2, CITED4, CKB, CKLF, CLDN12, CLDN7, CLDND2, CLEC12A, CLIC6, CLIP3, CLYBL, CMTM4,
CNFN, CNN3, CNPY4, CNTNAP1, COL6A3, COL9A2, CORO6, CPEB3, CPT1B, CPT1C, CR2, CRBN, CRIP1, CRIP2, CRYGS, CSNK1E, CSRNP1, CTIF, CTLA4, CTNNAL1, CUBN, CXADR, CXXC5, CYFIP2, CYP1A1,
CYP1B1, CYP2R1, CYP2U1, CYP4F22, CYSLTR1, DBN1, DBNDD1, DCHS1, DDAH2, DDIT4, DENND2C, DGKD, DHDH, DHRS13, DIXDC1, DLG4, DLK2, DLL1, DNAJC12, DNHD1, DOCK3, DOK4, DUSP8, DYRK3, ECRG4,
EEF1A2, EFHD1, EFNA1, EIF5A2, ELAPOR1, ELAPOR2, ELOVL4, ENO2, ENPP4, ENPP5, EPHA1, EPHB6, ERBB3, ERP27, ERRFI1, ESPN, EXTL2, F12, F2RL1, FAM13A, FAM181B, FAM184A, FAM216A, FAM234A, FAM241B,
FAM8A1, FANCE, FBXL16, FBXL8, FBXO2, FBXO32, FBXO44, FCRLB, FDXR, FERMT2, FEZ1, FGF11, FGF9, FGFRL1, FHL1, FHOD1, FLOT1, FLYWCH1, FNBP1L, FOXA3, FOXC1, FOXD2, FOXO3, FOXO4, FRMD6,
FSD1, FSIP1, FXYD1, FXYD2, FXYD7, FYCO1, FYN, FZD3, GABBR1, GAL3ST4, GALM, GALR2, GAMT, GARRE1, GCAT, GCHFR, GDPD3, GDPD5, GFI1, GIPC1, GIT1, GLS, GNA11, GNG8, GNL1,
GOLGA7B, GPAT3, GPC2, GPR160, GPR171, GPRASP2, GPRIN3, GPX3, GRIN3B, GRPEL2, GSE1, GSPT2, GSTM3, GTF2IRD1, GZMA, H1-10, H1-2, H2AJ, H2BC5, H3-3A, H3-5, H4C1, H4C11, H4C12, H4C13,
H4C14, H4C15, H4C16, H4C2, H4C3, H4C4, H4C5, H4C6, H4C8, H4C9, HABP4, HBE1, HBG1, HBG2, HCFC1R1, HDAC7, HECW2, HES6, HOOK2, HOXB7, HPCAL4, HSD17B6, HSD17B8, HSPA2, ICAM2,
ICOS, ID2, IGSF3, IL18R1, IL18RAP, ILDR1, IRF6, ISYNA1, ITGA3, ITGB1BP2, ITGB7, ITM2C, JAG2, JARID2, JSRP1, JUP, KAT6A, KIAA0040, KIF1A, KIFC2, KISS1R, KLF12, KLRG1, L3MBTL3, LAMA5,
LAPTM4B, LAYN, LGALS4, LMBR1L, LRG1, LRRC1, LRRC20, LTBP4, LY9, LYPD3, LZTS3, MAMLD1, MAN2A2, MAOA, MAP3K12, MAP3K6, MAP4K2, MAPK3, MAPRE3, MARCKSL1, MAST1, MAST4, MBOAT7, MESP1, METRN,
MFGE8, MFHAS1, MICAL1, MLLT11, MMP7, MMRN1, MORC4, MPZL1, MPZL2, MRGBP, MST1, MST1L, MT3, MTARC1, MTMR11, MTURN, MXRA7, MYADM, MYH10, MYL6B, MYO1C, MYO1D, MYO1G, MYOM1, MYOM2,
N4BP2L2, NABP1, NAV1, NCKAP1, NCR3, NDFIP2, NDRG2, NECTIN3, NFE2, NFIA, NKD2, NLGN2, NLRP12, NMB, NME4, NMRK1, NOD2, NOSIP, NOXA1, NPAS1, NRBP2, NRGN, NRM, NRSN2, NRTN,
NRXN2, NT5DC2, NT5M, NTN5, NTNG2, NUDT10, NUDT11, OCEL1, ODAD3, OLR1, OVGP1, OXR1, P2RX1, P3H3, P3H4, P4HA2, PACSIN3, PALLD, PATJ, PCGF2, PCNX2, PCOLCE, PCSK1N, PCSK5, PDE5A,
PDZD4, PDZD7, PELI2, PERP, PFKFB4, PFKM, PFKP, PGAP3, PGBD1, PGBD2, PGM2L1, PHF20, PHLDB1, PIANP, PIAS3, PKN3, PLAAT3, PLAC8, PLCD1, PLCL2, PLEKHA5, PLEKHA8, PLEKHA8P1, PLEKHG2, PLEKHH2,
PLEKHH3, PLXDC1, PLXNB1, PMCH, PMCHL1, PMCHL2, PNMA2, PODXL2, POLR3GL, POMGNT2, POU4F1, PPFIA3, PPM1N, PPP1R12C, PPP1R13L, PPP2R2B, PPP4R4, PRDM8, PRKCB, PROS1, PRR7, PRRT2, PRRT3, PRUNE1, PRXL2A,
PTCH1, PTH2, PTK2, PTMS, PWWP3A, PYGO2, RAB11FIP5, RAB24, RAB37, RAB3C, RAB3IP, RABAC1, RADX, RAI1, RAI2, RALA, RALGPS1, RAPGEF3, RAPGEF6, RARA, RASA3, RASAL1, RASGEF1A, RBM17, RCOR3,
RECK, REEP5, RELL2, REM2, REXO2, REXO5, RGS2, RHOBTB3, RHOC, RIMKLB, RIMS3, RING1, RNASE4, RNF157, RNF24, ROBO3, RPL37, RPP25, RPS6KA5, RTN2, RTN3, RUNDC3A, RUNDC3B, RYBP, S1PR1,
SAMD1, SCAMP5, SCARF2, SCNN1A, SELENOM, SEMA4D, SEMA4F, SEPTIN3, SEPTIN4, SEPTIN6, SERPINE2, SERPINI1, SGCE, SH2D1A, SH3BGRL2, SHISA2, SIRPB1, SIRPG, SIRT4, SIT1, SKAP1, SLC16A11, SLC17A7, SLC22A17, SLC22A23,
SLC25A23, SLC25A29, SLC25A37, SLC26A6, SLC29A1, SLC29A2, SLC35D4, SLC43A1, SLC44A1, SLC4A8, SLFN11, SLFN13, SMAD3, SMAGP, SMARCD3, SNAI3, SNRK, SOX4, SOX8, SPARC, SPEG, SPINK2, SPON1, SPRY1, SS18L1,
ST8SIA1, STAG3, STARD10, STAT4, STING1, STK17B, STPG1, STX1A, SUCNR1, SUSD3, SUSD4, SV2A, SVIL, SYNGR1, SYNGR3, SYT11, SYTL2, SYTL3, TAFA1, TBC1D15, TBL1X, TBL1Y, TCEA2, TCEA3, TCFL5,
TEAD2, TEX14, THEM6, TIPARP, TJP3, TLCD3B, TLE3, TM7SF2, TMCC2, TMEM106C, TMEM14A, TMEM154, TMEM169, TMEM44, TMEM45B, TMEM59L, TMEM71, TMEM9, TMIE, TMUB1, TNFRSF10A, TNFRSF10B, TNFRSF10C, TNFRSF10D, TNFSF4,
TNNT1, TOB1, TPST1, TPTEP2-CSNK1E, TRIB2, TRIM46, TRIM69, TRIM7, TRIP10, TRNP1, TRPC1, TSHZ3, TSPAN5, TSPAN7, TSPAN9, TSPYL2, TTC21A, TUBB2B, TUBB3, TUBB4A, TUBG2, TUFT1, UBALD2, UBQLNL, UBTD1,
UNC45A, UPK1A, VCL, VIPR1, WDR54, WNT1, WNT10B, XPNPEP2, YJEFN3, YPEL1, YPEL2, YPEL3, YPEL4, ZBTB21, ZCCHC24, ZDHHC11, ZDHHC11B, ZDHHC19, ZDHHC9, ZFP90, ZHX3, ZMYM2, ZNF217, ZNF219, ZNF346,
ZNF365, ZNF444, ZNF467, ZNF518B, ZNF526, ZNF541, ZNF580, ZNF607, ZNF775, ZNF821

Set: Genes Up-Regulated In Genes Changed In HDACi 4B Vs Vehicle Treated Healthy Donor Blood Cells GSE30933
Study: GSE30933
